Organism: Homo sapiens
Source: Enrichr library LINCS L1000 Chem Pert Consensus Sigs
Set type: genes differentially expressed after treatment with a drug or compound
Resource: https://maayanlab.cloud/sigcom-lincs/#/Download

Up-regulated or higher (247):
ACACA ACP2 ACSM3 ACTR1A ADGRG6 ADM ADPGK AFF1 AHNAK AKAP8 AKT1 ALDH1A1 ALDH1A2 ALDH2 AOC1 AQP3 ATP10D AZU1 BAD BTBD3 C2CD5 CA2 CALML3 CAPN2 CASK
CCDC86 CCNB2 CD1E CDC25B CDH16 CEACAM5 CEP55 CKAP4 CLCA2 CLIC3 COL15A1 COL4A5 COL4A6 COL5A2 COL6A2 CRYBG1 CST1 CST3 CTSG CTSV CWH43 DAPK1 DBF4 DCN DCTD
DEFB1 DEFB4A DES DHRS7 DLD DNAJA3 DNAJC11 DNAJC7 DSC3 DSG1 DSG3 DUT E2F2 EIF1AY ELANE EMILIN1 ERLIN1 FADS2 FANCI FLNA FNDC3B FXYD3 FZD5 GALNT12 GALNT7
GAS1 GBE1 GCNT3 GINS1 GJA1 GNA11 GOLM1 GPX2 GREB1 HOXA10 HOXA11 HOXB2 HOXB6 HSPA2 HSPB1 ID4 IGFBP4 IGFBP5 IL1R2 IMPA2 IRS2 ITGA6 JCHAIN KANK1 KAZN
KBTBD11 KDM5D KIF11 KIF20A KLHL9 KLK10 KLK11 KLK2 KLK3 KRT1 KRT14 KRT16 KRT6A KRT6B LAMA4 LGR5 LMNB1 LRIG1 LY6D LYZ MAOA MED24 MICALL1 MKI67 MKKS
MMP12 MMP7 MNDA MPHOSPH9 MPO MPPED2 MRPL16 MRPS2 MSL1 MTCL1 MUC5B MYB MYRF NDRG2 NEO1 NFE2L3 NID1 NLRX1 NMT1 NSMAF NT5DC2 NTS P2RY14 P3H2 PACSIN3
PAEP PAFAH1B1 PBX3 PCBD1 PCNA PDHX PDIA3 PDLIM2 PDZK1IP1 PGAM1 PI3 PIGB PITX1 PKP1 PLA2G15 PLA2G2A PLEKHJ1 PLK1 PLTP PLXNA2 POLE2 PPA2 PPARG PPP1CC PRC1
PRG2 PRKCA PRTN3 PSMD11 PSMD3 PTCH1 PTGER3 PUS7 PYGB QSOX1 RAB8A REXO2 RHCG RNASE2 RNF8 RPS4Y1 RRBP1 RRS1 RUFY3 S100A7 SDC1 SDF4 SEMA3C SERPINB3 SERPINB4
SERPINB5 SERPINB9 SFRP1 SIDT2 SLC35D2 SLC35F2 SLC4A2 SLC4A4 SLC7A1 SNCAIP SPAG4 SPON2 SPRR1A SPRR1B SRGN STAR SUCLG2 SUV39H1 TAF5 TARP TBC1D31 TBC1D4 TBX2 TCF12 TCF21
TCN1 TFF1 TFF3 TLE4 TLK2 TM9SF3 TMED9 TMEM168 TMPO TMX4 TOR1A TPD52L2 TSPAN8 TUBB6 UBAC1 UBE2A UBE3B UNG WDR7 ZDHHC6 ZNF185 ZNF318

Down-regulated or lower (245):
ABCC3 ABCG2 ACKR3 ACVR1 ADGRF5 ADGRG2 ADK AGL AHR AKR1A1 AKR1C1 AKR1C2 AKR1C3 ALDOA APOC1 APOD APOLD1 AQP1 ARMCX1 ARMCX2 ARPP19 ASS1 ATF3 ATOX1 ATP2B1
ATP6V1C1 BAALC BANK1 BBOF1 BEX1 BEX4 BHLHE41 BIK BLNK BTG2 BTG3 C3 C3AR1 C5AR1 CACNA1A CAP2 CCL4 CD52 CDKN1A CEP57 CES1 CHI3L1 CHMP1B CHORDC1 CHST1
CHST15 CLU COMP COX17 CP CPE CRK CRYZ CSPG5 CTNND2 CTSS CXADR CYBRD1 CYP2J2 CYP4B1 DAZAP2 DCAF10 DCAF6 DCLK1 DDIT4 DHRS2 DLC1 DNAJB4 DNAJC6 DOK5
DUSP2 DYNLT1 DYNLT3 EFHC1 EGR3 EIF3D EIF3I ELL2 EMP1 ENPP1 EPS8 EXOC5 EZR F2RL1 FABP7 FAIM FAM107A FGF13 FHL1 FN1 FOLR1 FPR1 FUCA1 FXYD5 GCLM
GLUL GNA13 GNAS GOLT1B GPNMB GPRC5A GPX7 GRB7 GSTA1 HDAC2 HLA-DQA1 HLF HMOX1 HPRT1 HSBP1 HSPA1A HSPA6 HSPH1 HTRA1 IER3 IER5 IFI27 IFI44 IFI44L IFNAR1
IFRD2 IL1B ITM2A IVNS1ABP JPT1 KCNJ2 KCTD12 KIAA0040 KLF2 KRT19 KRT7 KYNU L1CAM LBH LDOC1 LPL LTBP2 MAGEA12 MAGEA3 MAGEA6 MAGED2 MAMLD1 MAP1B MAP1LC3B MAPK1
MCL1 MCUR1 MET MLF1 MMD MN1 MS4A1 MYO1B NDUFB1 NEBL NELL2 NMNAT2 NMU NPTX2 NUP85 OLFM1 OSMR P2RX5 PAPSS2 PAX5 PDE2A PDE4B PDE4DIP PDK4 PDP1
PDZD2 PECR PEG10 PEX2 PFN2 PGBD5 PIP4K2A PLAAT1 PLEKHF2 PLK3 PLXNB2 POLR2I PPP1R16B PSMD10 RBKS RBP4 REEP1 REEP5 RGL1 RMND1 RPA3 RPS27L RSL1D1 SAMD4A SCARB2
SCGB2A1 SERINC1 SERPINA1 SGCE SGK1 SH3BP5 SIPA1L1 SKAP2 SLC12A7 SLC16A2 SLC1A1 SLC35G2 SLC38A1 SMC1A SNRPD2 SORL1 SPIB STC2 STK10 STOM SWAP70 SYBU SYNDIG1 TBCC TGFBR2
THBS2 THBS4 TIMP3 TM4SF1 TMEM50B TPBG TSC22D1 TSPAN13 TSPAN7 TTC3 TUBB2B UBE2B VTCN1 VWF WASF1 WIPI1 XYLT1 ZMAT3 ZNF195 ZNF430

Gene list: HDAC1-selective
